Organism: Homo sapiens
Source: Enrichr library L1000 Kinase and GPCR Perturbations
Set type: genes differentially expressed after knockdown, knockout, mutation or overexpression of the named gene
Resource: https://clue.io/

Up-regulated or higher (300):
ADAM3A, ADAM5, ADAMTS20, ADGB, AKAP6, ALX3, AMELX, APIP, ARHGAP26, ARHGEF2, ARHGEF38, ARID5B, ATP2A1, BEAN1, BIN3-IT1, BMP8B, BPHL, BTNL2, C1orf159, C22orf46P, CABP5, CACNG2, CACNG5, CADM1, CAMK1G,
CAPN3, CASP10, CATSPERG, CBARP, CBLIF, CBY1, CD300A, CEP164, CERS6, CFAP43, CFTR, CHAT, CHGA, CHRNE, CIITA, CLDN16, CNTNAP3B, COL19A1, CSF1R, CT62, CTAGE1, CTLA4, CTNNA3, CYLC1, CYLC2,
DDX17, DIAPH2-AS1, DISC1, DKK2, DLGAP2, DMAC2, DMPK, DNMT3L, DPH5, DRD1, DRD5, DRICH1, DSTYK, DTNA, DTWD1, EDN1, ELK1, ELSPBP1, EPB41L5, ERCC5, ETAA1, ETV3, FAM182B, FAM204A, FARP2,
FCGR1A, FER, FMO4, FOXD2, FRMD1, FSHR, GABRQ, GADD45A, GGA2, GGA3, GJA9, GML, GOLGA6A, GPC1, GPR135, GPR25, GPR32, GPR6, GPR75, GRIN2B, GRN, GYS2, H4C8, HACL2, HCN4,
HDHD5, HIVEP1, HPS6, HRH4, HSD17B14, HTR3A, IBA57, IFNA10, IFNA17, IFNA2, IFNA5, IGFBP2, IL15RA, IL23A, IL36A, ING4, INSIG1, INSL3, IRF2BP1, ISG20, ITGA9, KCNA1, KCNJ5, KCNK2, KCNV2,
KIAA1654, KLHL1, KLHL24, KNOP1, KRT38, KRTAP1-3, KRTAP2-4, LARP7, LGALS8, LIMS3, LINC00474, LINC00837, LOC100130331, LOC145678, LOC1720, LOC647070, LOC729164, LPAL2, LPIN1, LRCH1, LRIT1, LRRN2, LUZP4, MAGEB4, MAP3K13,
MC1R, MGAT5, MIER2, MINK1, MLLT10, MLNR, MMP20, MMP27, MRPL19, MRPS18C, MTMR10, MTNR1A, MYCNOS, MYH1, MYO10, MYO3A, MYO7A, MYOM2, N4BP2L1, N4BP2L2-IT2, NACA2, NCOA3, NNAT, NOD1, NTRK3,
NUDT7, NUP62, NYX, OCLM, OPRM1, OR2B6, OR2J3, OR7E19P, OR7E24, OTUB1, OTUD7B, P4HB, PAIP1, PAM16, PATJ, PAX5, PCBD1, PCDH11X, PCDHGA8, PDC, PDE6C, PIK3CD, PMFBP1, PNMA8A, POLR2F,
PPARD, PPP4R2, PRKN, PSG1, PSG2, PSTPIP1, PXDC1, PYGL, RALBP1, RAP1GAP, RAPGEF3, RASSF8, RBMXL2, REPS1, RERE, RNF40, RNPS1, ROBO4, RP2, RPL17, RPL35A, RPL7, RPS2P45, RRAS, RUNDC3A,
RUNX2, SAFB2, SEC22A, SERGEF, SLC13A4, SLC24A2, SLC25A10, SLC25A16, SLCO1A2, SMARCA4, SNX2, SOCS7, SPICE1, SPTLC2, SSTR2, ST20, ST7L, STAMBPL1, STK25, SUGP1, SUPT6H, SUSD4, TAAR3P, TAB1, TAF6,
TAOK2, TASP1, TBR1, TBX4, TDRD1, TEP1, TFEB, TMEM156, TMEM186, TNR, TP53AIP1, TPT1P8, TRADD, TRAPPC11, TRAPPC6A, TRHR, TRIM29, TRIM48, TRMO, TRMT44, TRPC6, TRPM3, TRPV5, TTC23, TTLL5,
UBA5, UBC, UBQLN3, ULK2, ULK4, UNC45A, USP2, USP3, VDR, VRK3, WDTC1, WNT6, ZC2HC1C, ZC3H7B, ZFHX3, ZNF277, ZNF419, ZNF480, ZNF484, ZNF518A, ZNF696, ZNF701, ZNF749, ZNF768, ZNHIT1

Down-regulated or lower (300):
RRP1B, LYN, PGRMC1, DLD, ETFB, PDCD2, DNAJB14, ELP5, TRAIP, POLR2I, JMJD7, CNOT6, CHN1, PGAP6, UQCRC1, TMPRSS5, NFYA, RFC5, BMPR1B, ACTN2, HTR7, RPS18, QSER1, ZMPSTE24, RAC2,
RUNX1, TULP1, SNX24, NDUFA2, COMMD4, FRS3, TYMS, LOC79999, DECR1, CDK1, ADGRG3, AGRP, LMTK1, FBXO21, DNM1, CHRNA6, CAND1, OXA1L, SCN8A, CFAP70, FBP2, ICMT, DOP1B, USP33, CPLANE2,
BCCIP, COPS6, ZNF410, TMEM164, ZNF79, TRBV10-2, DCTN5, CDCA4, FOXL1, RIPK1, PIGR, NPDC1, RXRB, ABCG4, SLC6A13, ACOT7, ATF2, TSPYL5, SLC35H1, ANKRD34C, PELO, TBX10, RHOT1, B4GALT6, PSMC5,
MTHFR, PPP2R5A, ANP32E, ORAI2, PARP1, ADRB1, CDK4, RNF2, FABP5, ADGRF1, KRT19, VCPIP1, ABCC8, FBXL18, XPO1, LNPEP, CDC25C, ODF1, GDNF, DNAJC11, GNGT1, MRPL20, FAM110D, RAD51C, GRK6,
IFNA6, IPO5, DNM1L, PARP2, HEATR1, ZMYM6, POU6F1, GFRA3, PRDM9, FIS1, MTMR4, NRF1, GSK3A, RUVBL2, MST1L, LCN1, LMAN2, ZDHHC17, OXT, PSMD2, ASNSD1, HNRNPA0, B4GALT7, BRCA2, G3BP2,
KPNB1, CACNA1G, TNFSF9, ANXA9, CDC25A, RPLP0, ITGB1BP1, CANX, GPR31, GART, GPR107, NOS3, GSTM2, SPR, ANKMY1, MCM3AP, DCUN1D4, TEX28, GIPR, HLCS, PBX2, RFX3, MAPK9, GSTCD, EXOG,
RCOR1, MOCS3, DAG1, DCAKD, CNBP, ERI3, CLEC1B, ALDOA, INTS15, SLC19A4P, PSG11, MBOAT7, ELP6, PPA2, TMX2, MAVS, SLC12A4, PLK4, NBL1, ADRA1D, SYNGR1, TMCO1, WWP2, SAV1, ZNF221,
SLC30A1, IP6K1, CYP2U1, VSIG10, PPIL2, NUP93, CLCC1, HSPA12A, PDZD7, RAB2A, CCDC198, FAF2, PF4V1, H2BC3, DHRS7, DGCR5, MTUS2, SNCG, CDX4, GRIK4, DSCC1, LMF2, RPL30, TACO1, MRPS16,
KLK15, LRRC41, LGMN, KRT37, NFE2L1, MAGT1, SUPT5H, CCDC33, IPO4, RAB3A, APAF1, VPS13D, ZNF207, RPL3L, ATP13A2, NEMP1, SLC6A11, NIPSNAP1, HJURP, ZMYM2, IRS4, MILR1, RWDD2A, INTS14, HRC,
REV1, FIRRM, SUMO3, OR2F1, PPFIA3, NXT1, GYPA, SLC30A5, MRM1, C3orf36, TSPAN4, THYN1, CCNB1, RNH1, RPL21, KPNA1, KDSR, CENPB, BIRC5, ZMYND8, PSPN, NUP85, STARD8, EXOSC2, AK1,
KSR1, SLC16A8, VWA7, MLEC, PRKACG, RXYLT1, DGCR11, ATRAID, SLC5A6, LOC100506571, EXT2, ARPP19, PHF7, ENOPH1, FLJ13224, ANAPC1, SRM, LOC157562, LRFN4, MBTPS2, PITPNA, KRT84, LORICRIN, ACHE, RPS6,
SAA3P, TIMELESS, URB1, FASTKD2, RPS3, MSL3, SEPTIN2, PSMB2, GFRA2, POLA1, CATSPERZ, CENPI, MTNR1B, PRIM1, ALDH7A1, CTDSPL, NGB, RPS19, DNAI7, SLC1A5, RUVBL1, H3-3B, RASA3, CCDC86, RPL9

Set: MAPK9 knockdown 96h PC3
